RO495
Homo sapiens, Enrichr library Proteomics Drug Atlas 2023

Set type: proteins whose abundance changes after treatment with a compound
Resource: https://www.nature.com/articles/s41587-022-01539-0

Up-regulated or higher (146):
- ABCB7 (ATP binding cassette subfamily B member 7)
- ACOT13 (acyl-CoA thioesterase 13)
- ATF3 (activating transcription factor 3)
- B4GALT5 (beta-1,4-galactosyltransferase 5)
- BAHD1 (bromo adjacent homology domain containing 1)
- BRD9 (bromodomain containing 9)
- BRF1 (BRF1 general transcription factor IIIB subunit)
- CBLL1 (Cbl proto-oncogene like 1)
- CCDC174 (coiled-coil domain containing 174)
- CCNA2 (cyclin A2)
- CCNE1 (cyclin E1)
- CCNE2 (cyclin E2)
- CCNL1 (cyclin L1)
- CCNL2 (cyclin L2)
- CCNT1 (cyclin T1)
- CCNT2 (cyclin T2)
- CD63 (CD63 molecule)
- CDCA5 (cell division cycle associated 5)
- CDK9 (cyclin dependent kinase 9)
- CKS1B (CDC28 protein kinase regulatory subunit 1B)
- CLK1 (CDC like kinase 1)
- CLK3 (CDC like kinase 3)
- CLK4 (CDC like kinase 4)
- COA6 (cytochrome c oxidase assembly factor 6)
- COL14A1 (collagen type XIV alpha 1 chain)
- CPA4 (carboxypeptidase A4)
- CRY2 (cryptochrome circadian regulator 2)
- CSGALNACT2 (chondroitin sulfate N-acetylgalactosaminyltransferase 2)
- DEPDC7 (DEP domain containing 7)
- DNTTIP2 (deoxynucleotidyltransferase terminal interacting protein 2)
- DUSP4 (dual specificity phosphatase 4)
- DUSP5 (dual specificity phosphatase 5)
- E2F3 (E2F transcription factor 3)
- EAF1 (ELL associated factor 1)
- EPC1 (enhancer of polycomb 1)
- EPHA2 (EPH receptor A2)
- ERN1 (endoplasmic reticulum to nucleus signaling 1)
- ESS2 (ess-2 spliceosome associated protein)
- F5 (coagulation factor V)
- FAM133A (family with sequence similarity 133 member A)
- FAM133B (family with sequence similarity 133 member B)
- FAM204A (family with sequence similarity 204 member A)
- FAM32A (family with sequence similarity 32 member A)
- FBXO31 (F-box protein 31)
- FGFBP1 (fibroblast growth factor binding protein 1)
- FRS2 (fibroblast growth factor receptor substrate 2)
- FTL (ferritin light chain)
- GFOD1 (Gfo/Idh/MocA-like oxidoreductase domain containing 1)
- GLUL (glutamate-ammonia ligase)
- GMNN (geminin DNA replication inhibitor)
- HBA1 (hemoglobin subunit alpha 1)
- HEBP1 (heme binding protein 1)
- HSF2 (heat shock transcription factor 2)
- ICAM5 (intercellular adhesion molecule 5)
- ITPRIP (inositol 1,4,5-trisphosphate receptor interacting protein)
- JMJD8 (jumonji domain containing 8)
- JRK (Jrk helix-turn-helix protein)
- KLHL18 (kelch like family member 18)
- KLHL42 (kelch like family member 42)
- LDLR (low density lipoprotein receptor)
- LMCD1 (LIM and cysteine rich domains 1)
- LRPAP1 (LDL receptor related protein associated protein 1)
- MAFK (MAF bZIP transcription factor K)
- MAGEA12 (MAGE family member A12)
- MAP1LC3B2 (microtubule associated protein 1 light chain 3 beta 2)
- MAP3K1 (mitogen-activated protein kinase kinase kinase 1)
- MAP4 (microtubule associated protein 4)
- MCM10 (minichromosome maintenance 10 replication initiation factor)
- MCPH1 (microcephalin 1)
- MDM2 (MDM2 proto-oncogene)
- MEF2D (myocyte enhancer factor 2D)
- MPHOSPH9 (M-phase phosphoprotein 9)
- MTF1 (metal regulatory transcription factor 1)
- MTG2 (mitochondrial ribosome associated GTPase 2)
- MTHFD2L (methylenetetrahydrofolate dehydrogenase (NADP+ dependent) 2 like)
- MTRF1L (mitochondrial translation release factor 1 like)
- MYBL2 (MYB proto-oncogene like 2)
- NAXD (NAD(P)HX dehydratase)
- NCOA4 (nuclear receptor coactivator 4)
- NGRN (neugrin, neurite outgrowth associated)
- NR4A1 (nuclear receptor subfamily 4 group A member 1)
- ORC1 (origin recognition complex subunit 1)
- ORC6 (origin recognition complex subunit 6)
- PER1 (period circadian regulator 1)
- PHF20 (PHD finger protein 20)
- PLA2G15 (phospholipase A2 group XV)
- PLEKHG2 (pleckstrin homology and RhoGEF domain containing G2)
- PMS1 (PMS1 homolog 1, mismatch repair system component)
- POLR1D (RNA polymerase I and III subunit D)
- PPRC1 (PPARG related coactivator 1)
- PRC1 (protein regulator of cytokinesis 1)
- PUF60 (poly(U) binding splicing factor 60)
- RBM18 (RNA binding motif protein 18)
- RBM5 (RNA binding motif protein 5)
- RCE1 (Ras converting CAAX endopeptidase 1)
- RHOD (ras homolog family member D)
- RPL31 (ribosomal protein L31)
- SAP30BP (SAP30 binding protein)
- SASS6 (SAS-6 centriolar assembly protein)
- SCNM1 (sodium channel modifier 1)
- SEMA7A (semaphorin 7A (JohnMiltonHagen blood group))
- SESN2 (sestrin 2)
- SGO1 (shugoshin 1)
- SHCBP1 (SHC binding and spindle associated 1)
- SLBP (stem-loop histone mRNA binding protein)
- SLC30A1 (solute carrier family 30 member 1)
- SNIP1 (Smad nuclear interacting protein 1)
- SNRNP48 (small nuclear ribonucleoprotein U11/U12 subunit 48)
- SNRPC (small nuclear ribonucleoprotein polypeptide C)
- SPTBN4 (spectrin beta, non-erythrocytic 4)
- SPTY2D1 (SPT2 chromatin protein domain containing 1)
- SRRM1 (serine and arginine repetitive matrix 1)
- ST13 (ST13 Hsp70 interacting protein)
- SUPT6H (SPT6 homolog, histone chaperone and transcription elongation factor)
- SYBU (syntabulin)
- SYF2 (SYF2 pre-mRNA splicing factor)
- TACC3 (transforming acidic coiled-coil containing protein 3)
- TAGLN (transgelin)
- TFAP4 (transcription factor AP-4)
- THAP4 (THAP domain containing 4)
- TMEM11 (transmembrane protein 11)
- TMEM63A (transmembrane protein 63A)
- TNFRSF10D (TNF receptor superfamily member 10d)
- TP53 (tumor protein p53)
- TP73 (tumor protein p73)
- TPX2 (TPX2 microtubule nucleation factor)
- TRIB1 (tribbles pseudokinase 1)
- TRMT1 (tRNA methyltransferase 1)
- TTC14 (tetratricopeptide repeat domain 14)
- TTC17 (tetratricopeptide repeat domain 17)
- TTN (titin)
- TXNL4B (thioredoxin like 4B)
- UNG (uracil DNA glycosylase)
- VGLL4 (vestigial like family member 4)
- YRDC (yrdC N6-threonylcarbamoyltransferase domain containing)
- ZC4H2 (zinc finger C4H2-type containing)
- ZMAT3 (zinc finger matrin-type 3)
- ZMYND19 (zinc finger MYND-type containing 19)
- ZNF267 (zinc finger protein 267)
- ZNF28 (zinc finger protein 28)
- ZNF394 (zinc finger protein 394)
- ZNF430 (zinc finger protein 430)
- ZNF496 (zinc finger protein 496)
- ZNF669 (zinc finger protein 669)
- ZNF791 (zinc finger protein 791)
- ZNF92 (zinc finger protein 92)

Down-regulated or lower (147):
TIGD5 STAT6 CCDC170 CYP24A1 AKAP12 GMIP ARHGEF39 FADS1 SLC9B2 MT2A KHDC4 B9D1 TTC38 H1-4 CADPS2 CHKA KDM4B CALCOCO1 ZNF627 MAZ BIRC6 FIZ1 CDKN3 RECQL4 FANCA
CHST14 ZNF646 MDM4 SPC24 CABLES2 MLXIPL ZGRF1 AP5B1 RHOBTB3 GPSM2 ADGRF1 ARL13B DNAAF2 PTPRS ZNF397 DEPDC1 SDC4 PDCD4 TTC7A H1-0 PDP2 IRF5 B3GNT3 CEP120 SERPINC1
GTPBP2 IVNS1ABP KMT5A ADAM19 ABHD15 CCNI CSPG4 BRIP1 KDM4C CCDC186 LSM11 POFUT4 ERBB2 HOXB9 CBLC BSDC1 ZNF696 H1-2 IFT172 GLG1 GPD1 CCDC50 KRT222 ZMIZ2 TLE5
SPC25 IRS1 TMUB2 SEMA4G SGSM3 ANGPTL4 PAM PLEKHN1 UBE2J1 EME1 MEX3A BAIAP2 RGS3 SYNE4 SUN2 BCAM CEBPZOS SPG11 CUL7 CADM4 ZSWIM8 N4BP2 SLC1A4 LYSMD2 DZIP3
TNS4 SRGAP1 PRSS8 RNF223 MAP1B PNPLA2 AFF1 SLC29A2 TRMT1L AHI1 OGT PSRC1 LENG9 KNSTRN RECQL5 DYNLL1 PTPRD DCLRE1A PI4K2B BTBD9 ADAM17 PCNX3 EXO1 STAU2 SLC5A3
GAS2L3 ALPK1 H1-3 STEAP2 FCHO1 SOS2 ARRDC1 NR1D1 USP19 ESRP1 SAPCD2 RAD51AP1 NDC80 RPGR PEG10 IFT88 ALMS1 UBR5 LOXL2 ADGRG6 SORL1 USP6NL
